# CPC001 HCC515 24H-herniarin-10.0

Organism: Homo sapiens
Source: Enrichr library LINCS L1000 Chem Pert
Set type: genes differentially expressed after treatment with a drug or compound
Resource: https://clue.io/

Up-regulated or higher (190):
TOMM34 H2BC8 AGER LOXL2 ABHD6 FSD1 CROCCP3 TCP10L COPS7B P2RY13 ZNF10 PRDM16 CEP76 STK17A TM4SF1 LY75 CTSE GFUS FOXM1 PRKX ZFAND5 MAGI1 NFKBIE CXCL2 P2RY2
HUS1 FGFR4 MPZL1 KCNJ5 INO80B SLC25A4 TBX10 KIF22 LMNB2 LMO4 APMAP ZBTB24 CDH3 OPTN DBI SMPD1 IGHMBP2 GOLT1B PRPF18 RELB ITGBL1 KLK8 ADGRG1 OAT TBC1D1
HTR5A KAZN DSN1 PTPN21 NPRL3 TJAP1 RIPOR1 WDR7 DENND1B NPM1 PMS2P1 TCP10L3 ARHGEF4 EI24 CPD ARHGEF10 ZNF33B RBKS ECPAS CD163 PSG3 CDK7 BNIP3 HIGD2A LGALS8
XPNPEP1 JAG2 NCAPD2 TAF6 WSB1 MOG MARS1 YME1L1 RPAIN NTRK2 TCP11L1 PCNA LAP3 TM6SF1 DECR2 LGI2 HLA-DRA PRR14 TSKU TAFAZZIN KCNA3 PPIA CPOX ITGA2B PRPSAP2
PRAMEF11 GRB7 CCDC30 DTNA PSMF1 NR4A3 NPFF HSPA4 NPHP4 OR10J1 MPP3 ZCCHC24 IQCH GMFB CAD TM9SF1 LGR4 KERA CYP1A2 ITGB1BP1 NFKBIB KRT19P2 BAZ2A NPR1 MTMR4
CXCR5 SOS2 TMPRSS3 NRXN3 MSX1 IFT122 NEUROD6 HUNK FERMT2 CAST SYT1 CEBPZ SNX11 PCBD1 DNM1L IQGAP1 IER3 EPHX2 KCNMA1 ITPR1 COPS8 DBP GTPBP8 MLEC HAVCR1
AKR1A1 KRT5 PTPRF DEFB1 PLPBP MAP2K3 PRR16 BCL7C TIMP3 CYP2R1 PREP IL22RA1 PCSK2 LMX1B MEAK7 NPAS2 AHCYL2 SYT11 MAB21L1 RTN3 WNT6 CCND2 ARSD APOF ACD
TAX1BP1 CARS2 IGHM PTMA OSBPL7 BICD2 NOX1 ABCB6 ATXN2L TAPBPL CRTAP NRXN2 SEC63 ARHGAP19 PRAF2

Down-regulated or lower (112):
ABCA5 ABCC3 ABCF3 ADAMTS7 ADH1B AGK AKR1C1 ALDH6A1 AP1M2 APOC4 AQP5 ARHGAP35 ARPP19 ASGR2 ATF4 ATP2C1 ATP6V1E1 ATXN10 ATXN7L1 BABAM2 BAD BCAT1 BCLAF1 BEX4 BTC
BTN2A3P C10orf95 C6orf62 CALCB CALU CANX CASP10 CASP2 CAV2 CBL CCDC121 CCDC33 CCDC40 CCL5 CCNF CD86 CEBPE CELSR3 CENPS CFLAR CIB2 CLDN7 CNPPD1 COL8A1 CPNE6
CREBBP CSNK2A1 CSPG4 CSTF1 CXCL13 DHRS2 DHRS7B DHX9 DICER1 DLEC1 DNAAF2 DNAJC4 DPY19L4 DPYD DSCR4 EGR4 EHMT1 ENPP2 ERG ESRP2 ESS2 ETV5 EXT2 FAM163A FDPS
FLOT1 FPGT GABRA4 GAPDH GNB5 GOLGB1 GPRC5B GREM2 GUCY1B1 HADHB HEG1 HFE HHEX IGL KDELR2 LST1 LYRM1 NOSIP NTRK2 NXT1 PAPPA2 PRB1 PTGS1 PVRIG QTMAN
RETREG2 RRN3 SPX ST3GAL5 TMEM267 TNFRSF4 TOR1A WDR26 YJU2 ZNF287 ZNF862 ZNF91
